TMA16
Homo sapiens, CM4AI KOLF21J CRISPRi Gene Perturbation Atlas, Harmonizome

Up-regulated genes (103):
ACKR4, ACVR2B, ANXA3, AOAH, ARFIP2, ARHGAP45, ARMC5, ARMCX5, ARMH4, ASNS, B3GALT4, BMAL1, CALCOCO1, CALCR, CARD14, CBARP, CCNDBP1, CD163L1, CISD1, CKMT1A, CNDP2, CRB3, DCDC2B, DECR2, DUOX1,
DYNLT2B, EFNA3, ELOVL7, ERCC3, ERMAP, ERVH48-1, EXTL2, FOSL1, FOXP2, FPR3, FYB1, GGPS1, GLUD1, GTF2F2, H2AC14, H2AZ2, H2BC9, HACD4, HERC1, IDUA, IGSF22, IL31RA, IMP3, JMJD6, KCNJ12,
KIF18B, KIF5A, KLK13, KLRD1, KPNA6, LMF1, LONP1, LRRC34, LRRC8B, LXN, MFSD2B, MIB2, MICAL1, MYCBP, MYOM1, NECAP1, OGFOD2, OLFML3, OMG, PEF1, PIGO, PLAGL1, PPP1R15A, PPP2R2C, PTOV1,
PYY, RGS14, RMDN2, RNF169, RPS6KA2, RRM2, SCFD1, SEC14L5, SH2D3C, SLC47A1, SLC9A8, SMIM31, SNX13, SPMIP4, SPTLC3, TSEN2, TTLL11, TUBA3D, WDR73, WWOX, XKR6, ZBTB21, ZBTB47, ZFTRAF1, ZNF157,
ZNF546, ZNF814, ZSCAN16
